CPC014 PC3 6H-hy-70044-10.0
Homo sapiens, Enrichr library LINCS L1000 Chem Pert

Set type: genes differentially expressed after treatment with a drug or compound
Resource: https://clue.io/

Up-regulated or higher (68):
ABL1, ACKR4, ADAM23, ADCK2, ADH5, ALMS1, APOE, ASRGL1, ASS1, ATAD2, ATP6V0E1, ATXN2L, AURKA, BTF3P11, C2CD5, CALCRL, CBFA2T2, CCDC30, CCND2, CD163, CEP104, CLIP1, COPS7B, COPS8, COX7C,
DAPK1, DPM3, EDA, EI24, EPOR, FAH, FAM149B1, FAM234B, GRID2, GYS1, H2BC4, ITGA8, KCNK1, MIS18A, MOCS2, NOTCH1, NPM1, NPM3, ODR4, P4HA2, PRAF2, PRB1, PRCP, SLC27A3, SMG7-AS1,
SNCA, ST18, TAF1A, TCF12, UBE2C, ZNF83, ZNF84, ZNF91, ZNF93, ZNHIT1, ZNRF4, ZP2, ZPBP, ZRSR2, ZSCAN12, ZSCAN16, ZYX, ZZEF1

Down-regulated or lower (50):
BBS4 GAPDH KLK8 SPAG7 SNHG20 AKTIP F11R ACAA2 TMEM267 AKAP13 AHNAK PCM1 BABAM2 COL10A1 ALDH6A1 H4C4 NOS3 CLDN7 DDR1 NMT1 MTCL1 COMT AKT3 CDKN2D CCDC106
AKT1 LPGAT1 BAHCC1 ADAMTS2 ARHGAP15 NPR2 CD82 FKBP4 MPC2 ACSBG1 ARID1A ZNF287 DUSP3 COPB2 INTS3 IFNA2 CD6 CD84 C2 BNC2 CD74 EPB41L1 C2orf72 GPR161 PTPRK
